estradiol-121
Homo sapiens, Harmonizome dataset CMAP Signatures of Differentially Expressed Genes for Small Molecules

Set type: small molecule perturbation
Association: gene-small molecule associations by differential expression of gene following small molecule perturbation
Measurement: gene expression by microarray

Increased expression (98):
GDPD5, GPX2, ZNF35, ZNF14, BBC3, CDK12, STX12, TMEM161A, PPP1R10, ARNT2, H2AX, FANCA, UFSP2, KHK, SRC, GSK3A, VEZF1, SLC41A3, PPAN, VIPR1, CEP68, ABLIM3, H3C8, PRRC2A, CARHSP1,
E2F3, TTC13, ERCC1, TTLL4, ATG12, PLSCR3, DNAJC4, PEX10, NFYA, PRELP, OGFR, SMARCC2, GNA11, PYGB, FASTKD4, HLA-G, PARM1, LDLR, ZNF518A, WRAP73, MMACHC, EHMT2, CCDC71, RGS3, FKBP2,
DECR2, CYP27B1, NR4A1, IDH3G, C1QTNF1, RBFOX2, ARVCF, SYF2, RANBP10, IKZF5, EFCAB14, PGM3, DMTN, LEMD3, CLCN7, UBR5, CXXC1, RGS12, GPR107, MYO9B, GALK2, MAP4, HOXB1, QTRT1, METTL25B,
CEND1, FARP1, ODF2, JOSD1, PIN4, BAZ2A, NTAN1, TNFRSF25, PNISR, DAPP1, INPP5K, MT1HL1, MTFR1, EFNB3, ZBTB22, EMC1, DUS2, MYL10, TMEM127, EPS8L1, ZFHX3, HTR4, SIGMAR1

Decreased expression (98):
ADAMTS12 ADIRF AEN ALKBH4 AP1G2 ARHGAP10 ARMC7 ATG14 BRAF C21orf91 CALCOCO1 CAPG CCNP CEP192 CHEK2 CHGB CNTNAP1 CRYL1 DENND2B DENND6B DNAJC24 EPX ERN2 FGF6 FKBP6
GDF3 GFPT2 GNRH2 GOLM1 GPATCH3 GPR21 GRB7 GRIP2 GRM6 GSTA4 GUCA1B HOXA5 HOXB2 ID3 IL13 IMPA1 ISYNA1 ITGA3 KDM7A KIF15 KIF5A KLHL12 LEFTY1 LIMS2 LMBR1L
LMTK1 MIR22HG MNT NBEAL2 NCSTN NDE1 NT5C OSGEP OVOL1 P2RY6 P3H1 PAQR4 PARG PGP PLCD1 POU2F1 PPOX PRLH PRMT3 PRPH PRR4 PRRG2 PSAT1 RAD54L RAMP3
RANBP17 SIL1 SLC10A1 SLC27A5 SLC31A2 SLC43A1 SLC7A9 SLCO2A1 SMU1 SPEF1 SQOR STAC STAT4 STX1A TAS2R1 TET3 TGFBR1 TIPRL TMPRSS6 TSNAXIP1 TSPYL2 UNC93B1 ZNF267
